Organism: Rattus norvegicus
Source: Enrichr library TG GATES 2020
Set type: genes differentially expressed in rat or human cells and tissues after a compound
Resource: https://toxico.nibiohn.go.jp/english/

Genes (50):
Acat2, Acly, Acsl5, Acss2, Adh1c, Anxa2, Atp1b1, B4galt5, Cav2, Cebpz, Cyp26b1, Cyp51, Elovl6, Ephx2, Extl1, Fabp2, Fdft1, Fdps, Fer1l5, Hamp, Ifi44l, Igfbp1, Kcnj15, Klf6, LOC102549203,
Lox, Lss, Mab21l3, Mybl1, Nnmt, Nup210, Onecut1, Otud1, Paqr7, Pdlim1, Polg, Prxl2a, Rec114, Rnf152, Rprm, Rtn4rl2, Scrn1, Slc25a25, Slco1a4, Stra6l, Traf6, Ttc28, Ugt2b34l1, Usp18, Zfp68

Set: 14d CHplusDS-Na
